Screen: Increased resistance to virus in Huh-7.5.1, Virus: Human hepatitis A virus HM175 10.0 MOI
Species: Homo sapiens
Database: BioGRID ORCS
Description: KO of hit genes results in increased growth in the presence of  Hepatitis A Vius HM175/18f
Cells: Huh-7.5.1 (Huh-7 Cell)
Setup: Virus Exposure, 12 Days, Virus: Human hepatitis A virus HM175 10.0 MOI
Phenotype: response to virus
Library: GECKO v2 (CRISPRn, knockout, Cas9)
Format: Pool, positive selection
Genes scored: 20916
Analysis: MaGeCK
Hit criterion: Score.2 (p-Value) < 0.01
Study: Kulsuptrakul J (2021), PMID 33730579

Hits (206):
VPS4A, ZCCHC14, PDAP1, PTBP1, EIF4B, SLC35A1, UFSP2, TENT4A, UGCG, KAT6A, UFM1, STK11, DIS3L2, DET1, UBA5, ST3GAL5, KDM6A, ACACA, TRIB1, STK40, CMAS, LAMTOR3, FXR1, HIGD2A, RRAGA,
A1CF, GLRX5, PPP1R15B, COQ6, CDX2, SURF1, UFC1, YME1L1, COQ2, UFL1, TRMT10A, COP1, FBXO22, EIF3CL, EIF3C, MED15, TRIM24, GRSF1, FASTKD2, TXNDC17, COQ7, GSX2, MED24, GPI, GNE,
SETDB1, HELZ, BOLA3, ODR4, TENT4B, RPRD1B, MBTPS1, HDAC2, ABCF1, MIR4745, TMEM70, NDUFAF6, ACTR8, SCAP, LAMTOR1, NCKAP1, EIF2B4, BAG6, MPV17L2, PITRM1, CATSPERG, YBEY, SRP14, ATF7IP, HNF1A,
INO80E, ZDHHC17, PDSS2, TAFAZZIN, METTL17, TPT1, MCAT, HIC2, CHCHD1, NDUFS2, PTK2B, MTFMT, HDGFL2, COXFA4, RMND1, RPUSD3, TIAL1, IL13RA1, LGR4, TBL1XR1, ZNF831, OTUD1, TACO1, JAG1, KCNA7,
PRR15L, MTIF3, VDAC1, GTPBP6_X, GTPBP6_Y, MRPS14, SFXN4, DNMT1, LAMTOR2, DDRGK1, STAU1, CAPRIN1, PCBD1, DNAJC21, CENPX, TFPT, MTMR4, HLCS, NDUFAF5, DEPP1, HIBCH, MTRES1, DYRK1B, USP21, SRSF12,
XXYLT1, SPAG5, RPS14, NLRP12, H2AC8, MIR634, DYNLT2B, MANSC1, TMEM255A, EIF3A, IZUMO4, SURF2, IGF2BP3, SH3BP2, MIR6881, NIPAL2, ZBTB38, IGFBPL1, LGALS14, PABPC1, ZIC1, MIR518E, OR52I2, WRAP53, PPP3R1,
DRD2, GALM, PNRC2, CYP2C18, PCYOX1L, KCNK1, MIR937, TAOK1, DNAJC5B, DZIP3, MIR6884, OXSM, SH3BGRL, FEZF2, HES5, NCAPH2, TREH, SMG9, MIR6134, ADAM7, MIR595, RHBDD2, TSPY4, TSPY8, TSPY3,
TSPY1, TSPY2, SPMIP6, OR4C11, SPATA31C2, H2BC6, EVC, PUS1, ROGDI, HBA2, HBA1, LINC01387, ATP5MF-PTCD1, TTPA, SPATA31H1, LYPLA1, FCF1, ZNF560, DCX, PRSS16, LRRC8A, MIR6078, FARS2, S1PR1, RTN1,
VIPR1, NELL2, EGFL6, COL1A1, PROB1, MIR210
